Set: LJP005 HS578T 3H-ruxolitinib-10
Species: Homo sapiens
Database: Enrichr library LINCS L1000 Chem Pert
Set type: genes differentially expressed after treatment with a drug or compound
Resource: https://clue.io/

Up-regulated or higher (52):
ALDOB, BHLHE41, CCND2, CD24, CEBPA, CHN2, CPD, CTSG, CXCL12, CXCL9, DEPTOR, DSP, DUSP6, EIF5A, F2RL1, FABP1, FGFR2, FUCA1, GSTA1, HAPLN1, HK2, HSP90B1, IL1R1, KCNJ16, KCNJ2,
KIAA0485, KRT18, LGALS4, LYZ, NFIB, OLFM4, PADI2, PEG10, PKP2, PLAU, PTCH1, RAB11FIP1, RAB20, RBM47, RNF128, RRAGD, SERPINE2, SFRP1, SLC26A3, TFPI2, TMBIM6, TMT1A, TRIM2, VAV3, VTCN1,
XIST, ZNF586

Down-regulated or lower (39):
ADRB2, AKR1C2, AQP3, BTG3, C2CD5, CRYAB, CSNK1E, CX3CR1, CYTH1, DDX3Y, DENND5A, EED, FAM107A, IL6, IRF7, KRT13, KRT14, KRT17, MAT2A, MCTP1, NAMPT, NRIP3, PARP2, PDLIM3, PLK2,
PTX3, RBBP8, RHOB, RIMS3, S100A2, SERPINF1, SPOCK2, SPRR3, STK26, TACSTD2, TAGLN, TBP, TUBB6, ZMYM2
